# CPC006 HA1E 6H-BRD-K49371609-0.09

Organism: Homo sapiens
Source: Enrichr library LINCS L1000 Chem Pert
Set type: genes differentially expressed after treatment with a drug or compound
Resource: https://clue.io/

Up-regulated or higher (101):
ACAA2, ADAM17, AFF1, AGER, AHCYL2, AK2, ALDH1A3, AOX1, APOA1, APOBEC3A, ASCL1, ASS1, ATP6V0A1, ATP8B2, ATXN2L, AURKA, BCKDHB, BCL6, CADM4, CASQ2, CBLL1, CD55, CDH6, CDKN1C, CIB2,
CLN8, COPZ1, CPNE6, CPSF7, CROCCP3, CYP1A2, DPT, EID1, EIF3J, EPS8L2, FEN1, GSTK1, HSPB6, HUNK, IER3IP1, IFT81, IGF2R, IGFALS, IL17RC, ITGA2B, KCNA3, KCNK15, KCNQ2, KIF15, KIR3DL1,
KLHL28, KLK13, KNL1, LILRB3, LIMCH1, MAPRE3, MFNG, MLN, NOS2, NPAS1, NPHS1, NR3C1, NR3C2, NR4A3, NRF1, NRTN, NRXN2, NRXN3, NUDT7, OPRM1, OR10J1, PHC1, PKLR, PRPF18, RIPOR1,
RPA1, RPAIN, RREB1, RRN3, SASH3, SYNRG, TANK, TBC1D1, TCF12, TGFB2, ULK2, UMOD, WASHC3, WSB1, ZBTB24, ZNF512B, ZNF783, ZNF787, ZNF79, ZNHIT2, ZNHIT3, ZNHIT6, ZSCAN12, ZSCAN16, ZYX,
ZZEF1

Down-regulated or lower (229):
AASS ABCA1 ABCC3 ABCD2 ABRAXAS2 ACAA1 ACADL ACAT1 ADAM11 ADAM22 ADCK2 ADCY1 AGRP AGXT AKR1C1 AKT3 ALAD ALDH3B2 ALOX12 ALX3 ANGPTL2 ANKRD10 ANKRD36BP2 ANPEP ANXA5
AOAH AOC4P AP3S2 APOE APOM AQP4 ARG2 ARHGAP25 ARHGAP26 ARHGAP28 ARHGAP32 ARID5B ARSL ASB1 ATAD3A ATP2B3 ATP6AP2 ATP8B4 AUP1 B3GALNT1 B4GALT1 BABAM2 BACH1 BAP1 BBS9
BCAT2 BCR BIN3-IT1 BLMH BMP15 BNIP3L C3 CA12 CALM3 CALU CAPRIN1 CARMIL1 CASP10 CASP3 CAT CBX8 CCN2 CCNT2 CCT8 CD28 CD2BP2 CD3G CD4 CD63 CELSR1
CEP135 CEP83 CHI3L1 CHIC2 CHM CHTOP CKB CLCN4 CLDN11 CNIH1 CNOT4 COL9A2 COPS7A CPD CRBN CREB3L2 CRIM1 CSF3R CSNK2A1 CTF1 CTRL CTSH CYBB CYLD CYP20A1
CYP27B1 CYP2A7 CYP3A43 CYP4A11 CYRIA DAGLA DARS1 DCAF8 DCTD DENND1C DHX34 DMAC2L DNAH3 DNAI2 DNAJA3 DNAL4 DOK4 DUS1L ECI2 EDNRB EED EGFR EIF2B1 ELAC1 EML3
EML4 ESR1 EVL EXOC3 FAM162A FCGBP FCHSD2 FCRL2 FDFT1 FGFR1 FKBP4 FKBPL FOXA2 FOXC2 FOXP3 FTCD FUBP1 FUT7 GABRA5 GADD45A GALNS GDNF GET1 GGT5 GGTLC2
GJB1 GK GLB1L GNA12 GNAS GNAT1 GPX7 GRB10 GUCA1A GUCA2B GYPA HAND2 HDC HDGFL3 HEG1 HMX1 HOMER2 HOXA2 HROB HSF1 HSPH1 HTATSF1 HTR3B IGFBP1 ISOC1
ITGB3BP JADE2 JMJD6 JPT2 KDM3A KHDC4 KIF14 KLHL21 LIPA LPGAT1 LSM14A LYRM1 MAP2K5 MELK MNAT1 MYL9 MYRF NNT NOSIP NUP93 NUS1P3 NUSAP1 OGFOD3 PCM1 PHGDH
PLAAT1 PLSCR3 PPP2R5B PSIP1 PTK2B RAB3GAP1 RAC2 RALA RECK RHOV RPN1 RXYLT1 SESN1 SLC25A14 SMG7-AS1 SMNDC1 SORBS3 SPAG7 SQOR STAT5B STUB1 SYP TBC1D9B TIMP2 TLCD3A
TMCO1 TP53BP1 USP6NL ZNF586
